# BRD-A02481876_Importazole_HCC515_24.0_h_60.0_um

Organism: Homo sapiens
Source: Harmonizome dataset LINCS L1000 CMAP Signatures of Differentially Expressed Genes for Small Molecules
Set type: small molecule perturbation
Association: gene-small molecule associations by differential expression of gene following small molecule perturbation
Measurement: gene expression by L1000 assay

Increased expression (77):
- 1060P11.3
- APOD (apolipoprotein D)
- ARHGEF2 (Rho/Rac guanine nucleotide exchange factor 2)
- ARMCX1 (armadillo repeat containing X-linked 1)
- ARMCX2 (armadillo repeat containing X-linked 2)
- ARMCX3 (armadillo repeat containing X-linked 3)
- ARMCX6 (armadillo repeat containing X-linked 6)
- ATP6V1C1 (ATPase H+ transporting V1 subunit C1)
- BTG1 (BTG anti-proliferation factor 1)
- BTG2 (BTG anti-proliferation factor 2)
- CCL18 (C-C motif chemokine ligand 18)
- CCN3 (cellular communication network factor 3)
- CDC42EP3 (CDC42 effector protein 3)
- CDKN1A (cyclin dependent kinase inhibitor 1A)
- CEBPG (CCAAT enhancer binding protein gamma)
- CEP15 (centrosomal protein 15)
- CFD (complement factor D)
- CLC (Charcot-Leyden crystal galectin)
- CLIC4 (CLIC family member 4)
- CRISPLD2 (cysteine rich secretory protein LCCL domain containing 2)
- CTSL (cathepsin L)
- CYP1B1 (cytochrome P450 family 1 subfamily B member 1)
- DDIT3 (DNA damage inducible transcript 3)
- DNAJB9 (DnaJ heat shock protein family (Hsp40) member B9)
- DUSP5 (dual specificity phosphatase 5)
- FEM1C (fem-1 homolog C)
- FOSL1 (FOS like 1, AP-1 transcription factor subunit)
- FOXO4 (forkhead box O4)
- FUCA1 (alpha-L-fucosidase 1)
- GADD45A (growth arrest and DNA damage inducible alpha)
- GNPDA1 (glucosamine-6-phosphate deaminase 1)
- GPNMB (glycoprotein nmb)
- HERPUD1 (homocysteine inducible ER protein with ubiquitin like domain 1)
- HMOX1 (heme oxygenase 1)
- ICAM1 (intercellular adhesion molecule 1)
- IDS (iduronate 2-sulfatase)
- IRF9 (interferon regulatory factor 9)
- ISG20 (interferon stimulated exonuclease gene 20)
- KLHL21 (kelch like family member 21)
- KLHL24 (kelch like family member 24)
- MAFF (MAF bZIP transcription factor F)
- MAGEA3 (MAGE family member A3)
- MAP1LC3B (microtubule associated protein 1 light chain 3 beta)
- MCOLN1 (mucolipin TRP cation channel 1)
- MEPCE (methylphosphate capping enzyme)
- NCF2 (neutrophil cytosolic factor 2)
- NINJ1 (ninjurin 1)
- NPC1 (NPC intracellular cholesterol transporter 1)
- NRBF2 (nuclear receptor binding factor 2)
- NUPR1 (nuclear protein 1, transcriptional regulator)
- P2RX4 (purinergic receptor P2X 4)
- PCK2 (phosphoenolpyruvate carboxykinase 2, mitochondrial)
- PLEKHO2 (pleckstrin homology domain containing O2)
- PMAIP1 (phorbol-12-myristate-13-acetate-induced protein 1)
- RABAC1 (Rab acceptor 1)
- RCBTB2 (RCC1 and BTB domain containing protein 2)
- RNF19B (ring finger protein 19B)
- RNMT (RNA guanine-7 methyltransferase)
- RRAGD (Ras related GTP binding D)
- SDCBP (syndecan binding protein)
- SERPINB2 (serpin family B member 2)
- SERTAD2 (SERTA domain containing 2)
- SLC3A2 (solute carrier family 3 member 2)
- SMIM7 (small integral membrane protein 7)
- STC2 (stanniocalcin 2)
- STK26 (serine/threonine kinase 26)
- STX3 (syntaxin 3)
- TFAP2B (transcription factor AP-2 beta)
- THBS4 (thrombospondin 4)
- TICAM1 (TIR domain containing adaptor molecule 1)
- TP53 (tumor protein p53)
- TPP1 (tripeptidyl peptidase 1)
- TSC22D3 (TSC22 domain family member 3)
- TXNIP (thioredoxin interacting protein)
- VAT1 (vesicle amine transport 1)
- WDR45 (WD repeat domain 45)
- ZNF222 (zinc finger protein 222)

Decreased expression (154):
CSE1L, CENPU, ENC1, FAT1, ITGAV, CFH, ITGA6, RGS1, CENPF, PPA1, MYCBP, CALD1, SMC4, DLGAP5, LCN2, LYPD1, AKR1B10, STOM, PHACTR2, CCND3, CCL2, CD44, CAV2, MCM6, ARHGDIB,
TYMS, TK1, LIG1, SERPINE2, DNAJC12, LGR5, RBP1, SMARCC1, ANP32E, PCCB, EHBP1, WWTR1, RGS2, IGFBP7, PBX1, IGF1R, NME1, LMNB1, CASK, EPB41L2, ABCC4, SCARB1, COL4A1, CALR, TFRC,
CP, RHOBTB3, VAV3, PCLAF, NUCKS1, SEPTIN11, HAT1, TGFBR2, EGFR, TARBP1, RANBP1, C5, TGM2, LAPTM4B, MCM3, SLC16A3, SLC4A4, C3, CSRP2, PCNA, PON3, MBNL1, TRIM24, FJX1, EFEMP1,
PRSS23, AMIGO2, TCN1, LY6E, NNMT, TOP2A, HEG1, PON2, NME4, LAMB1, ADD3, COL4A2, PROM1, PLK1, FANCI, MYH10, FGFR3, SPDEF, BIRC5, IFRD2, HES1, RRM2, TSPAN8, MCM5, FN1,
ZWINT, LAMC1, TMEM47, WNT5A, SCP2, PHKB, NEDD9, CDH2, NETO2, GBP1, ADGRG6, ME1, GALNT2, PECR, ASPM, KIF20A, ALDH3A1, ATP1B1, PRKCA, TRIP13, C2CD5, CDC45, IGFBP3, DHFR, NR2F2,
LIMA1, GINS1, CEMIP2, MACF1, DENND1B, DDIT4, PRKDC, ANOS1, TBC1D4, MYCBP2, MTHFD1, ASCC3, ENAH, MAN1A2, CCNA2, GJA1, SMAD6, NUP85, LOXL2, ATAD2, PIK3C2B, LIMCH1, ACTN1, CFI, BZW2,
NTS, TNFSF10, LYZ, TSPAN13
